Gene set: CPC006 THP1 6H-parthenolide-20.0
Species: Homo sapiens
Database: Enrichr library LINCS L1000 Chem Pert
Set type: genes differentially expressed after treatment with a drug or compound
Resource: https://clue.io/

Up-regulated or higher (129):
GFI1, MPC2, UBOX5, ODR4, NPEPL1, RADX, CGREF1, NCR3, FBXL12, TPP1, EFNB2, PPFIBP2, ARHGEF6, BFSP2, IFT122, SH3BP5, GDI2, RPA1, BRD3OS, ZNF365, SPICE1, PTK2B, BEX4, MARS1, HDGFL3,
BBC3, ALMS1, P4HA2, RAB11FIP2, CCNB1, MPIG6B, FBXW10B, WNT7A, CT62, DENR, DTL, SYNGR3, HBB, CLEC16A, NEUROG3, ADGRE5, CH25H, COIL, ESR2, ERG, ARHGAP12, PKLR, ARHGEF3, CPN2, NVL,
KPNB1, REEP4, VWA7, TAF4, MAP2K2, GNAT1, SFRP1, CCL17, IFI44L, AKAP8L, UBE2C, AVEN, SIGLEC8, BABAM2, FOSL2, DKFZP434A062, ITGA4, SPACA9, ARHGAP19, AKAP9, APOE, DNMT1, TAPBPL, CFH, TERF2IP,
HSPH1, CRIPT, CYP1A2, CDH3, CTBP1, DICER1, TF, CAPN10, ERLIN1, OLFML2B, TNK2, HSP90B1, FBXL6, RREB1, MAN2B1, ING1, CNOT6, NTRK2, SUV39H1, CXCL9, NUP93, WSB2, CDHR1, DAP, BBX,
FAM149B1, IGHM, CCNA2, TAFAZZIN, LRTM1, ATN1, PHGDH, INF2, ITGB3, EAF2, SMC1A, PKP3, ARIH1, MAGOHB, EOLA1, AASS, TMEM258, TLCD3A, GSTM1, KIF5C, CAPRIN1, RAB3GAP2, LSM14A, DKK3, C11orf71,
FAM153A, HDAC6, PDE4DIP, ETV2

Down-regulated or lower (72):
- AAK1 (AP2 associated kinase 1)
- ABCE1 (ATP binding cassette subfamily E member 1)
- ADGRB1 (adhesion G protein-coupled receptor B1)
- ADRB3 (adrenoceptor beta 3)
- AIF1 (allograft inflammatory factor 1)
- AMPD2 (adenosine monophosphate deaminase 2)
- ANAPC5 (anaphase promoting complex subunit 5)
- APRT (adenine phosphoribosyltransferase)
- ATP5MG (ATP synthase membrane subunit g)
- B4GALT1 (beta-1,4-galactosyltransferase 1)
- BAHD1 (bromo adjacent homology domain containing 1)
- BBLN (bublin coiled coil protein)
- BCAT1 (branched chain amino acid transaminase 1)
- BCL6 (BCL6 transcription repressor)
- BCLAF1 (BCL2 associated transcription factor 1)
- BMP8B (bone morphogenetic protein 8b)
- C6orf62 (chromosome 6 open reading frame 62)
- CALML4 (calmodulin like 4)
- CALML5 (calmodulin like 5)
- CAPRIN1 (cell cycle associated protein 1)
- CNTRL (centriolin)
- COBLL1 (cordon-bleu WH2 repeat protein like 1)
- COL4A3 (collagen type IV alpha 3 chain)
- CORIN (corin, serine peptidase)
- DCAF8 (DDB1 and CUL4 associated factor 8)
- DKC1 (dyskerin pseudouridine synthase 1)
- DNTTIP2 (deoxynucleotidyltransferase terminal interacting protein 2)
- DPM3 (dolichyl-phosphate mannosyltransferase subunit 3, regulatory)
- EIF4B (eukaryotic translation initiation factor 4B)
- EPB41L2 (erythrocyte membrane protein band 4.1 like 2)
- ERAP1 (endoplasmic reticulum aminopeptidase 1)
- ETF1 (eukaryotic translation termination factor 1)
- EXOSC4 (exosome component 4)
- EYA2 (EYA transcriptional coactivator and phosphatase 2)
- FH (fumarate hydratase)
- FPGS (folylpolyglutamate synthase)
- GABRE (gamma-aminobutyric acid type A receptor subunit epsilon)
- GALR3 (galanin receptor 3)
- GAR1 (GAR1 ribonucleoprotein)
- GATA3 (GATA binding protein 3)
- GDPD5 (glycerophosphodiester phosphodiesterase domain containing 5)
- GNB1L (G protein subunit beta 1 like)
- HESX1 (HESX homeobox 1)
- HLA-DRA (major histocompatibility complex, class II, DR alpha)
- HSD17B11 (hydroxysteroid 17-beta dehydrogenase 11)
- IDH2 (isocitrate dehydrogenase (NADP(+)) 2)
- ITGA2B (integrin subunit alpha 2b)
- KIF22 (kinesin family member 22)
- KRT10 (keratin 10)
- LAMB4 (laminin subunit beta 4)
- LPGAT1 (lysophosphatidylglycerol acyltransferase 1)
- MVB12B (multivesicular body subunit 12B)
- NRAS (NRAS proto-oncogene, GTPase)
- NTRK3 (neurotrophic receptor tyrosine kinase 3)
- NUP62 (nucleoporin 62)
- PLSCR1 (phospholipid scramblase 1)
- QTGAL (queuosine-tRNA galactosyltransferase)
- RBMS1 (RNA binding motif single stranded interacting protein 1)
- RPIA (ribose 5-phosphate isomerase A)
- SEC63 (SEC63 protein translocation regulator)
- SLC26A1 (solute carrier family 26 member 1)
- SLF2 (SMC5/6 complex localization factor 2)
- SLITRK2 (SLIT and NTRK like family member 2)
- SMARCC1 (SWI/SNF related BAF chromatin remodeling complex subunit C1)
- SMNDC1 (survival motor neuron domain containing 1)
- SPEN (spen family transcriptional repressor)
- TESK1 (testis associated actin remodelling kinase 1)
- TNIP1 (TNFAIP3 interacting protein 1)
- TRIM23 (tripartite motif containing 23)
- TSLIG2 (tRNA splicing ligase complex subunit 2)
- ZNF451 (zinc finger protein 451)
- ZNF493 (zinc finger protein 493)
